Gene list: PRMT8
Species: Homo sapiens
Database: Harmonizome dataset CM4AI KOLF21J CRISPRi Gene Perturbation Atlas
Description: protein arginine methyltransferase 8. Arginine methylation is a widespread posttranslational modification mediated by arginine methyltransferases, such as PRMT8. Arginine methylation is involved in a number of cellular processes, including DNA repair, RNA transcription, signal transduction, protein compartmentalization, and possibly protein translation (Lee et al., 2005 [PubMed 16051612]).[supplied by OMIM, Mar 2008] (NCBI Entrez Gene Database, 56341)
Set type: gene perturbation
Association: gene-gene perturbation associations by differential expression of gene A following perturbation of gene B
Measurement: gene expression by RNA-seq

Increased expression (224):
LRRN4, PCDHB13, UPB1, BCL2L15, LCN12, ANKRD55, ITK, OSGIN1, CARD9, GPD1, PDZRN4, PRSS53, TM4SF20, C17orf100, ILDR2, CLRN1, VENTX, CLDN34, SPMIP11, COXFA4L3, SLC52A1, KLRK1, DMRTC2, SERPINA11, KRT26,
RSPH6A, HORMAD2, NANOS2, NXPH4, PGAM2, PDYN, MUC6, UGT1A8, RASSF10, SLC25A41, SPACA3, ITIH2, CLVS2, KIAA1755, TNFSF10, FAM81B, TPH1, KRTAP13-4, CYP7A1, TCEAL3, ASGR2, APOA2, GNAT3, SUSD2, TRPV3,
GUCY2F, PCDH8, ATOH7, TRPC5OS, CD22, PI16, CFHR3, AANAT, HBG2, RHCG, SRGN, TMPRSS3, BDKRB2, SPATA22, KHDC1L, STARD6, OR10H5, GIPC3, COXFA4L2, TBC1D3I, H4C12, OR52P1, STPG3, GARIN1A, DEPP1,
GMCL2, SQOR, SAMD11, IL1R1, MAGEB1, FPR1, SLC22A16, TMPRSS11A, SLFN11, PARP3, SLC6A1, UCN, ZNF503, DAO, TMEM236, IL1R2, C7, C9, SPDYC, C1QL2, IL4, IL6, ZIC4, CXCL16, OR52H1,
CABP7, TIGD3, CPA4, DRD2, VWA3A, BCO1, RGCC, C20orf144, ZNF843, FSHR, LCN1, APBB1IP, FNDC1, FNDC9, GRIN1, KCNA6, KCNS1, AQP6, HHLA2, CTAGE9, SMIM23, TBX1, ZC3H11D, SLC25A34, NKX6-1,
TSPAN19, KCNA5, ESPNL, LAMB3, CNGB1, GOLGA8M, GOLGA8T, LGALS12, ALDH3A1, FGR, PDCD1LG2, TNR, DMRT1, SIGLEC15, LY9, INSM1, ZIM2, RGS8, OR52N5, TSKS, VPS39, PRSS54, GLRA1, RGR, INPP5B,
SP100, CARD6, TMEM156, THEM5, MMP3, RNF224, BCAS1, IFITM10, GPRC5D, PLA2G4E, PLA2G4D, GNG8, NEUROD4, LRRC31, STOML3, CEACAM16, ZNF474, ANGEL1, LRRC57, FAM53C, INTS2, ZNF763, SENP8, PARP15, NPLOC4,
SCAND1, AK3, MYLK4, RHOF, ELL3, SAMD10, TBP, PDE6A, SLC17A6, FIBIN, AHNAK, RGS19, METAP1, NXPE1, PROCA1, PLPPR1, TRIO, SDC2, NBEAL2, ILF3, KRI1, ERI1, TAF7, PLK3, PPP1R3D,
MPRIP, PPP2R2A, GDPD4, GNA15, DUSP13B, TRHR, ADAM8, SERF1A, STAM2, CASP9, PPARGC1B, NIBAN1, CATSPERG, WFDC2, RALGPS2, EPPK1, KCNE5, DNAAF9, G3BP2, ADORA1, SPN, SLC25A46, MTMR7, MZT2A

Decreased expression (122):
- KCTD19 (potassium channel tetramerization domain containing 19)
- NAT16 (N-acetyltransferase 16 (putative))
- HSPB8 (heat shock protein family B (small) member 8)
- HAPLN2 (hyaluronan and proteoglycan link protein 2)
- NGB (neuroglobin)
- ATP6V0A4 (ATPase H+ transporting V0 subunit a4)
- RTN4RL1 (reticulon 4 receptor like 1)
- AIFM3 (AIF family member 3)
- ZNF703 (zinc finger protein 703)
- IAPP (islet amyloid polypeptide)
- CDC20B (cell division cycle 20B)
- PDE1B (phosphodiesterase 1B)
- CFAP45 (cilia and flagella associated protein 45)
- ATP2B3 (ATPase plasma membrane Ca2+ transporting 3)
- FCGR2A (Fc gamma receptor IIa)
- KLHL31 (kelch like family member 31)
- GABRA4 (gamma-aminobutyric acid type A receptor subunit alpha4)
- SHCBP1L (SHC binding and spindle associated 1 like)
- C11orf86 (chromosome 11 open reading frame 86)
- TNS4 (tensin 4)
- LCN15 (lipocalin 15)
- IDUA (alpha-L-iduronidase)
- ADRB2 (adrenoceptor beta 2)
- SLC46A3 (solute carrier family 46 member 3)
- JAG2 (jagged canonical Notch ligand 2)
- PKD1L3 (polycystin 1 like 3, transient receptor potential channel interacting)
- EYA4 (EYA transcriptional coactivator and phosphatase 4)
- SERPINC1 (serpin family C member 1)
- FBP1 (fructose-bisphosphatase 1)
- NPFFR1 (neuropeptide FF receptor 1)
- NID1 (nidogen 1)
- LGALS14 (galectin 14)
- PYCR3 (pyrroline-5-carboxylate reductase 3)
- KCNA3 (potassium voltage-gated channel subfamily A member 3)
- HLA-G (major histocompatibility complex, class I, G)
- TMEM191C (transmembrane protein 191C)
- PLA2G2C (phospholipase A2 group IIC)
- JAML (junction adhesion molecule like)
- MYH2 (myosin heavy chain 2)
- GPX2 (glutathione peroxidase 2)
- CAMK2A (calcium/calmodulin dependent protein kinase II alpha)
- IL40 (interleukin 40)
- PNPLA1 (patatin like domain 1, omega-hydroxyceramide transacylase)
- LY6K (lymphocyte antigen 6 family member K)
- GRIN3B (glutamate ionotropic receptor NMDA type subunit 3B)
- HRK (harakiri, BCL2 interacting protein)
- CLC (Charcot-Leyden crystal galectin)
- ARMCX1 (armadillo repeat containing X-linked 1)
- LRRC3 (leucine rich repeat containing 3)
- IL17C (interleukin 17C)
- ZXDC (ZXD family zinc finger C)
- PSMD10 (proteasome 26S subunit, non-ATPase 10)
- DOCK4 (dedicator of cytokinesis 4)
- CDH2 (cadherin 2)
- ZNF853 (zinc finger protein 853)
- TRAK2 (trafficking kinesin protein 2)
- BECN1 (beclin 1)
- SMKR1 (small lysine rich protein 1)
- LUZP1 (leucine zipper protein 1)
- ELOVL4 (ELOVL fatty acid elongase 4)
- TLN1 (talin 1)
- ELAVL2 (ELAV like RNA binding protein 2)
- MBNL2 (muscleblind like splicing regulator 2)
- PPP3CB (protein phosphatase 3 catalytic subunit beta)
- RBPMS2 (RNA binding protein, mRNA processing factor 2)
- CHRNA3 (cholinergic receptor nicotinic alpha 3 subunit)
- GUCY1B1 (guanylate cyclase 1 soluble subunit beta 1)
- SLC39A7 (solute carrier family 39 member 7)
- RNF126 (ring finger protein 126)
- ALDH4A1 (aldehyde dehydrogenase 4 family member A1)
- MEF2B (myocyte enhancer factor 2B)
- HERC6 (HECT and RLD domain containing E3 ubiquitin protein ligase family member 6)
- TP73 (tumor protein p73)
- L3MBTL3 (L3MBTL histone methyl-lysine binding protein 3)
- FRK (fyn related Src family tyrosine kinase)
- MACROD1 (mono-ADP ribosylhydrolase 1)
- SLC45A1 (solute carrier family 45 member 1)
- NREP (neuronal regeneration related protein)
- GABARAPL1 (GABA type A receptor associated protein like 1)
- RHOQ (ras homolog family member Q)
- BRF1 (BRF1 general transcription factor IIIB subunit)
- MIER3 (MIER family member 3)
- HIVEP2 (HIVEP zinc finger 2)
- ABHD12 (abhydrolase domain containing 12, lysophospholipase)
- SLC1A3 (solute carrier family 1 member 3)
- ZNF507 (zinc finger protein 507)
- CHMP4B (charged multivesicular body protein 4B)
- CCDC194 (coiled-coil domain containing 194)
- ZNF547 (zinc finger protein 547)
- BZW2 (basic leucine zipper and W2 domains 2)
- RP9 (RP9 pre-mRNA splicing factor)
- RRH (retinal pigment epithelium-derived rhodopsin homolog)
- TFR2 (transferrin receptor 2)
- HIGD1A (HIG1 hypoxia inducible domain family member 1A)
- SURF2 (surfeit 2)
- NCAM2 (neural cell adhesion molecule 2)
- DEGS2 (delta 4-desaturase, sphingolipid 2)
- ST8SIA1 (ST8 alpha-N-acetyl-neuraminide alpha-2,8-sialyltransferase 1)
- NPR2 (natriuretic peptide receptor 2)
- TENT5C (terminal nucleotidyltransferase 5C)
- TNC (tenascin C)
- DNAH10 (dynein axonemal heavy chain 10)
- CCDC12 (coiled-coil domain containing 12)
- LOC728743 (zinc finger domain-containing protein LOC728743)
- SNW1 (SNW domain containing 1)
- MLLT6 (MLLT6, PHD finger containing)
- DCHS2 (dachsous cadherin-related 2)
- TBC1D24 (TBC1 domain family member 24)
- CD58 (CD58 molecule)
- ZNF608 (zinc finger protein 608)
- RARS2 (arginyl-tRNA synthetase 2, mitochondrial)
- ZNF653 (zinc finger protein 653)
- CRYBB1 (crystallin beta B1)
- CTSA (cathepsin A)
- CCDC24 (coiled-coil domain containing 24)
- CAMK1 (calcium/calmodulin dependent protein kinase I)
- RAB1A (RAB1A, member RAS oncogene family)
- INHBE (inhibin subunit beta E)
- STK31 (serine/threonine kinase 31)
- GAR1 (GAR1 ribonucleoprotein)
- CNBD1 (cyclic nucleotide binding domain containing 1)
- RAMP1 (receptor activity modifying protein 1)
